Gene set: Identification Prdm12 Somatosensory Neurons GSE118187 1
Species: Mus musculus
Database: Enrichr library RNAseq Automatic GEO Signatures Mouse
Study: GSE118187
Set type: genes differentially expressed between conditions of a GEO RNA-seq study

Up-regulated or higher (250):
F2rl2, Ppp1r3c, Gm4540, Dnajc22, Shroom1, Kctd12, Echdc2, Efhd1, Gm9083, Mpz, Evx1, Mypn, Ccl2, Foxo1, Pgf, Nat9, Prima1, Pcna-ps2, Pitx3, Aspa, Cap2, Efna1, Lefty1, Sox14, L3mbtl1,
Papss1, Cdh20, Gm10356, Stc1, P3h1, Lhx4, Tceal7, Gm5940, Mtmr11, Syde1, Kcp, Acta1, Ncmap, Lmna, Rasl10a, Tpm2, Nudt16l1, Cdc42ep1, Dlx2, Gm3248, Gm11870, Ddr2, Trpm5, Myod1, Tmem176a,
Vgll2, Krt87, Zim1, Naga, Elk1, Elk3, Mycbpap, Papss2, Sardh, Fam114a1, Tns2, Klhl30, Grid1, Slc6a2, Rps8-ps4, Hjv, AW551984, Grm8, Egr2, Smyd1, Trap1a, Marveld1, Rarg, Maged2, Fgfr4, Hsd17b11,
Stac3, Ldb2, Col20a1, Hand1, Mylk4, Dnase1l2, Rpl19-ps12, Saa2, Dnaja4, Hspb2, Rtl1, Ankle1, Gata3, Emp3, Casq1, Thbs4, Tpd52l1, C1qc, Myom1, Sox8, Fxyd1, Diras2, Cbr1, Clca3a1, Amh,
Sgca, Vsx1, Kcnk13, Tbx15, Emp2, L1td1, Sertad4, Gcgr, Pls3, Rgs5, Rasl11b, Cav3, Hyal1, Zpld1, Tead3, Arhgef40, Rhoj, Rcn3, Nfatc4, Agpat2, Foxn4, Bicc1, Fgf7, Wdsub1, En2,
Ccdc80, Zfp395, G0s2, Plekha4, Tef, Armcx6, Mustn1, Tnnc2, Cyp26b1, Art3, Ezh1, Trim55, Rftn2, Il17b, Tnnc1, Arhgap28, Adhfe1, Tcirg1, Rpl18-ps2, Nkx1-2, Rfx5, Ghsr, Ctdsp1, Itm2a, Ano1,
Gjc3, Sec24d, Gpr17, Ltf, Scx, Rtl3, Spata33, Ctdspl, Arpp21, Vat1l, Tceal6, Lhfpl2, Kcnip2, Mrap2, A430033K04Rik, Gm3636, Fxyd2, Adamts9, Trpv4, Atp5mc2, Gata2, Myh8, Itgb1bp2, Pdlim7, RP23-182C11.3,
Plxnb3, Ctf1, Styxl2, Selenbp1, Cthrc1, Vsx2, Tnfsf13b, Zfp764, Fam163a, Nab2, Gpr37, Rcsd1, S1pr3, Iqschfp, Eya4, Dnajc1, B3gnt4, Capn6, Fgf1, Ybx2, Fkbp7, Drd4, Htr1b, Gas2, Ccdc102a,
Myoz1, Gm28035, Pxn, Sumf1, Rxrg, Tnni1, Myl4, Mxra8, Cacna1i, Mymk, Epyc, Pdlim3, Myo18b, Il11ra1, Adam23, Stk26, Clic5, Clec4a2, Gm7972, Polg2, C1ql4, Mnmip1, Snai1, Gss, Evx2,
Fndc1, Hlf, Egfl8, Myl1, Rpl21-ps8, Mcfd2, Fkbp10, Gm8050, Traf5, Tgfbi, Cacna1s, Ehbp1l1, Hes2, Lhx3, Tal1, Rsph9, Lmo4, Egflam, Ikbke, Pygm, Atp2a1, Wnt11, Sorbs3, Lgals1

Down-regulated or lower (250):
2200002D01Rik, Abhd15, AC168977.1, Acot3, Adam11, Adra2c, Ago1, Akap6, Amigo1, Appbp2, Arhgef26, Ark2c, Armc8, Arrb1, Ass1, Bahd1, Basp1, Bicd2, Bnip3l-ps, Btbd17, Cacul1, Cadm1, Calb1, Card11, Carhsp1,
Ccdc177, Ccnjl, Cdh2, Cdhr1, Cdkl4, Cemip2, Cerkl, Cfap251, Chn2, Chrna3, Cidea, Cldn12, Cnst, Cntfr, Cntn2, Col22a1, Coro1c, Coro2a, Cracd, Ctr9, Cyb5r4, Cyfip2, D030056L22Rik, Dcbld2, Dixdc1,
Draxin, Drgx, Elavl4, Elovl2, Eml1, En1, Entrep1, Epb41, Epb41l4a, Exoc1l, Eya2, Fam107a, Fam110a, Fam171b, Fam181a, Fam78b, Fgfbp3, Fmn1, Foxd3, Frzb, Gabrg3, Gadd45g, Galr2, Gbx2, Gm10645,
Gm11222, Gm13136, Gm13167, Gm13394, Gm14148, Gm14176, Gm14410, Gm3411, Gm37070, Gm5784, Gm6368, Gm6969, Grm2, Grm4, Gucy2c, Hey1, Heyl, Hmga1b, Hmx3, Hsd17b7, Igsf21, Inka2, Insm1, Isl2, Itpk1,
Jag1, Kcnj12, Kcnk10, Kcnmb2, Kdm7a, Kif13b, Kif19a, Kif1b, Kif21a, Kif5c, Kif6, Klf13, Lama1, Lamp5, Lcor, Lmo3, Lrp11, Lrrc8b, Lypla1, Maneal, Map1a, Marchf6, Med14, Mfsd2a, Mgat5,
Mreg, Mtcl1, Mtfp1, Mycn, Myo5a, Myo6, Naa15, Naa25, Nebl, Nefl, Nefm, Neurod1, Neurod4, Neurog1, Nhlh1, Nhlh2, Nlk, Npr2, Nrarp, Ntrk1, Ntrk3, Olfm1, Onecut1, Onecut2, Oprk1,
Panx1, Pax5, Pde2a, Pdlim1, Pdzph1, Pdzrn4, Pex5l, Pgm2l1, Pik3cb, Pin4-ps, Plbd1, Plcxd2, Plekha2, Polr3h, Pou4f1, Ppp1r14a, Ppp1r17, Ppp1r1c, Ppp1r2, Prdm12, Prex1, Mbp, Prkar2a, Prkx, Prox2,
Prps2, Pus7l, Rabgef1, Raet1e, Rap1gds1, Rapgef6, Rcor2, Rgcc, Rgs13, Rgs20, Rgs4, Rgs8, Rhbdf2, Ripor2, Rnf141, Rps13-ps1, Rps3a3, Rps6ka6, Rpsa-ps2, Rrn3, Scn5a, Senp8, Aig1, Sgsm1, Sh3rf3,
Shc2, Shisa8, Siral2, Six1, Slc17a7, Slc7a1, Slc7a5, Slco4a1, Smpd3, Snn, Snx10, Socs4, Sorbs1, Sox11, Sox2, Sp9, Spire1, Spsb4, Srgap3, Srrm4, St6gal1, Svip, Synm, Syt11, Syt13,
Syt2, Tbc1d9, Thsd7b, Tlx2, Tlx3, Tmprss7, Tmsb4x, Tph1, Trim2, Trim36, Trim71, Trim9, Trp53i11, Trpc2, Ttc9c, Ttll7, Unc5a, Usp31, Vit, Wwc1, Xkr7, Zbtb10, Zbtb33, Zfp663, Zswim5
